# BRD-K12502280_TG-101348_HS578T_24_h_1.11_um

Organism: Homo sapiens
Source: Harmonizome dataset LINCS L1000 CMAP Signatures of Differentially Expressed Genes for Small Molecules
Set type: small molecule perturbation
Association: gene-small molecule associations by differential expression of gene following small molecule perturbation
Measurement: gene expression by L1000 assay

Increased expression (27):
ABLIM1 ADI1 AUTS2 BCL11A CASP2 CYFIP2 DDIT4 DLK1 DUSP22 FBN2 FOXO4 H2AC6 H2BC12 HYOU1 LAGE3 LRRC17 MN1 NQO1 PEG3 RAB4A RBP1 RPL31 SELENOP SLC7A11 TBL1X
TMSB15A VNN1

Decreased expression (47):
1060P11.3, APOBEC3B, CBR3, CCL2, CCN1, CCNA2, CDH1, CDK2, CDKN2C, CRISP3, CRYBG1, CXCL12, CXCL14, CXCL9, CYP1B1, DKK1, E2F2, FOXM1, GBP1, HSPA2, KIFBP, KRT7, LSM5, MAFB, MELK,
MMP7, MYH11, NEDD9, PLK1, POSTN, PRC1, PRSS23, RFC2, RRM2, RTN1, S100A11, S100A7, S100A8, SERPING1, SLC20A1, SLC5A6, SLPI, SNAP25, SORBS1, SRGN, TCN1, TFPI2
